CerIVastatin-7 mg/kg in Corn Oil-Rat-Kidney-5d
Rattus norvegicus, Enrichr library DrugMatrix

Set type: genes differentially expressed in rat or human cells and tissues after a compound
Resource: https://ntp.niehs.nih.gov/drugmatrix/

Up-regulated or higher (306):
Abcb10 Abcc1 Abcc4 Abhd8 Abi1 Abtb2 Acp2 Acsl1 Acvr1c Adap2 Add3 Adh1c Adi1 Adipor2 Adora3 Agtrap Ahdc1 Ak3 Alpk3 Anp32a Apoe Araf Arhgef12 Asic3 Asxl1
Atp2b1 Atp5f1a Avpr2 Baat Bach1 Banf1 Bcr Bend5 Bex3 Bmpr1a Bmpr2 Brd2 Bsg Btg2 Ca2 Camk2g Camk2n1 Capn15 Casr Cavin1 Cbx6 Ccdc86 Ccnt2 Cd47 Cdc42
Cdc50a Cdk19 Cdkn1c Cebpd Chst10 Cisd2 Clcn1 Cldnd1 Copz1 Cox5a Cpd Cpne3 Crym Csad Csde1 Ctsl Cxcl10 Cxxc5 Cyp2e1 Cyp51 Dao Dapk1 Dcn Ddc Ddx24
Ddx6 Desi2 Dgkg Dnajc3 Dusp2 Dyrk2 Ednrb Ehhadh Eif3a Enpep Enpp1 Epcam Eps8 Espn Faap24 Fam120a Fbxw5 Fos Foxa3 Fst Fth1 Fyttd1 Gadd45a Galm Galnt2
Gapvd1 Gda Gdf15 Ggh Ghdc Gldc Glod5 Glul Gpatch8 Gpr21 Gsta2 Hand1 Hibadh Hip1 Hipk2 Hmga2 Hrg Hspa5 Ibsp Id2 Id4 Ifit3 Igfbp3 Igfbp5 Ikzf5
Il6st Inhbe Ints13 Ipmk Irf2bpl Irf7 Irf9 Isg20l1 Itm2c Jade1 Jmjd1c Jun Kcna2 Klf4 Klf6 Klf7 Klf9 Kmt2e Kmt5a Lamp2 Lgals3bp Lman1 LOC682217 Lrp2 Lrp6
Maf Mag Magt1 Man2a1 Map3k12 Map4k3 Med1 Mef2a Mgat3 Mgll Mgst1 Mmp2 Mpp1 Mrpl18 Mrpl28 Mrpl43 Mrpl45 Mrps5 Msi2 Msl2 Mtdh Mtmr9 Mxd4 Myd88 Myo9a
Myo9b Ndel1 Ndufb10 Ndufb11 Nf1 Nfib Nlgn2 Npm1 Nptxr Nr2f2 Nt5e Nup214 Oas1k Orai1 Oxr1 P4ha1 Pabir1 Paics Palm2akap2 Pals1 Papola Pck1 Pcmtd2 Pdia3 Pdlim5
Pdp2 Pdpk1 Pecr Perp Pgap2 Pgap6 Pigr Pkd2 Plau Plbd2 Plpp3 Popdc2 Ppargc1a Ppm1f Ppp3ca Ppp4r3a Prlr Psma4 Psmd4 Ptprj Pts Pum1 Pxmp4 Qki Rab8b
Rabl6 Rai14 Rassf5 Rbm25l1 Rbm8a Rbms3 Rbsn Rcor1 Rhoa Rnf166 Rpp14 Rps10 Rrp7a S100b Samd9 Sars1 Sc5d Scn4a Secisbp2l Serpini2 Sert1 Sertad2 Slc25a25 Slc25a30 Slc4a4
Slc7a12 Slc7a9 Smad5 Son Spop Spp1 Src Srrm2 Stat3 Stt3b Stx7 Sult1c2a Dst Syt17 Tacr1 Tcf4 Tcp1 Tln2 Tmed7 Tmed9 Tmem252 Tnf Tns1 Tob2 Top1
Tor1aip1 Tpp1 Trappc5 Trio Tsc22d2 Tsc22d4 Tsn Txnip Ube2b Ube2g1 Usp18 Usp2 Utp3 Vapb Vdr Vmp1 Vps51 Wbp1l Wdfy1 Wdr37 Wipf1 Xylb Ybx1 Zbtb7a Zcchc7
Zdhhc20 Zeb1 Zfp354a Zfp36 Zfp36l1 Zfp462

Down-regulated or lower (294):
Aadat Abhd14b Acaa2 Acadm Acadvl Acsm2 Acss2 Acy1 Adss2 Agxt2 Akr1a1 Akr7a3 Ankrd13c Anpep Anxa1 Anxa5 Apcs Apoo Arl2bp Arl8b Aspa Atp1b1 Atp5f1c Atp5f1d Atp5mc1
Atp5mc2 Atp5mc3 Atp5mf Atp5pb Atp5po Atp6ap2 Atrnl1 Babam2 Bkgd Btf3 C18h18orf32 Calm2 Calm3 Ccdc47 Ccni Cd74 Cdh1 Cela1 Churc1 Ciapin1 Cib1 Cideb Cisd1 Cltc Cltrn
Cmbl Cmpk1 Cndp1 Cnn3 Coa5 Cog2 Col4a1 Col4a5 Col6a3 Comt Cops9 Cox7a2l Cox7b Cr1l Crtap Cstb Cxcl12 Cyb5a Cycs Dcxr Defb1 Degs1 Dio1 Dnaja2 Dnpep
Dpp4 Dpp7 Dram2 Dus1l Dusp7 Eef1b2 Eef2 Eif4g2 Entpd4 Ephx2 Ethe1 Etnk1 Fbln5 Fbp1 Fbxo9 Fmc1 Fuom Furin Fxyd2 Galnt11 Gatm Gbe1 Gc Gclc Gdi2
Gnb1 Gpx3 Grhpr Grpel1 Gspt1 Gsta3 Gstp1 Guk1 H1f0 Haao Hadhb Hao2 Hexa Higd2a Hmgn1 Hnmt Hnrnpk Hsbp1 Hsd11b2 Hspe1 Iah1 Immt Itpa Ivns1abp Kgd4
Khk Kiaa1191 Kifc1 Krt7 Lactb2 Lamtor1 Ldha Ldhal1 Ldhb LOC103690178 LOC302085 LOC685548 LOC690109 Lrpap1 Lypla1 Lzts2 Maf1 Marchf6 Mcee Mdh1 Mdh2 Mesd Mgat4b Micos10 Mif
Mpc1 Mrfap1 Mrpl15 Mrpl53 Mrps12 Mrps16 Mrps23 Mrps25 Mrps33 Mrps7 Mtch2 Mtmr6 Myh9 Nap1l4 Nat8f3 Ndfip1 Ndufa10l1 Ndufa3 Ndufa5 Ndufaf8 Ndufb5 Ndufb8 Ndufs7 Nek7 Nherf1
Nit1 Nit2 Nme2 Nnt Nrep Nudt4 Pacc1 Pah Pbld1 Pcbp1 Pccb Pfdn1 Pfdn5 Pgam1 Pgk1 Phb2 Plpbp Pole4 Ppp1cb Prdx1 Prdx2 Psat1 Psmb3 Psmb7 Psph
Pttg1ip Rab11a Rab29 Rab5if Rack1 Rbp1 RGD1561181 RGD1564906 Rida Rmnd5a Rnasek Rnf19a Rnf5 Rpl10 Rpl23 Rpl29 Rpl32 Rpl39 Rps11 Rps15 Rps17 Rps19 Rps20 Rps3a Rps6
Rpsa RT1-Da S100a1 S100a4 Samm50 Sar1b Scoc Scp2 Sdhb Sdhd Selenof Selenop Serf2 Slc19a1 Slc22a1 Slc22a18 Slc22a2 Slc25a3 Slc35b3 Slc37a4 Slc38a2 Slc3a1 Slco1a1 Smim7 Smpd1
Snw1 Snx3 Snx5 Snx6 Sod1 Sostdc1 Sparc Spp2 Sptbn1 Srsf5 Ssr2 Stmn1 Sub1 Sumo3 Tagln2 Taldo1 Tbca Tbce Tff3 Tfrc Tmem14c Tmem256 Tmem50a Tmlhe Tnpo3
Trappc1 Tspan3 Tubb4b Txn1 Uba2 Ugdh UGT1A6 Umod Uqcc2 Uqcrc2 Uqcrh Uso1 Vdac2 Vdac3 Vps29 Wbp2 Wls Yipf5 Zfand6
